SGK1 knockdown 96h HEPG2
Homo sapiens, Enrichr library L1000 Kinase and GPCR Perturbations

Set type: genes differentially expressed after knockdown, knockout, mutation or overexpression of the named gene
Resource: https://clue.io/

Up-regulated or higher (300):
ASIP SSTR3 SOX2 PDPR PHC3 SPN RPS3A NGDN TUB PLSCR2 ADAM20 MED9 KCNAB2 CST8 ASCL3 RIBC2 NEUROD2 NDOR1 FKBPL MTNAP1 PSG7 BIRC7 TACR1 DNAI4 NCR1
SNX13 RPS10 RPL7 PLPPR3 AP3S1 FNDC11 NIPBL ARHGEF15 ECH1 GNG13 TCP10L ASMTL-AS1 GPR3 GPR21 EYA3 GRIK1 PRY NXF1 TPT1 OR1D2 CCT8L2 TBX6 TBC1D22A MAU2 RPS18
SEMA7A PPP1R37 CACNA2D3 NRL GSDMB IL9R LRRC59 EFR3B LIPA OR10H3 NCR2 SOX1 BTRC TTLL5 SERP1 RPS14 TREX2 ACSL6 GRHPR ADCY2 PDE6H HCG9 CACNA1G NEUROG1 PABPN1
LOC100131510 GJB4 FLJ11292 RPL23A KRT85 KIAA1654 TRPC2 BHMT RPS17 MC3R E2F2 CIB2 WIZ ZKSCAN7 GUCY1B2 FOS RPL37 CPT2 ATPAF2 RALGDS ACHE GPR75 EDN2 RPS4X C5AR2
FBXW10B RPS23 KCNJ5 ESRRB PLEK MBL1P BTN2A3P TNR EMX1 GOLGA6A CDK20 DNAI1 TBC1D8B IKZF1 CHST10 H3C3 AFF2 PHAF1 BICRA PAN2 IFNA7 ZFPL1 FKBP6 LMTK2 COMT
MAST2 ZNF197 RASGRF1 G6PC2 OR2S2 NFRKB MYO3A F12 SLC22A13 TTC22 HLA-DOA MC2R SLC12A3 C22orf46P NOD1 PAX3 KCNC1 ATXN8OS TAF6L SCAPER RCVRN WSCD2 C6orf15 METAP2 CREBBP
PNPLA2 WDR73 MTOR PFKFB2 EFCAB6 GPR32 CACNA1I NEK11 ALMS1 EEF1G OR2H1 TFCP2L1 OR5I1 NSUN5P1 CLCN2 URB1 SLC52A1 OSBPL7 FGFR2 FBL TTLL12 NUP50 NEU3 MYH3 KDM4A
LRRC23 APBA1 FFAR3 ERC2-IT1 SARDH OR2B2 ODAD2 RABIF NHERF4 PTCH2 H2AX ASIC1 HELZ SSTR4 LOC100507284 NR6A1 IGSF6 GALNT3 SCN8A AKR1C4 PFKFB1 TTPA ROS1 CCDC82 ST7
LCOR SMG6 E4F1 ARVCF SERINC1 TREML2 AHDC1 TRIM26 EEF1A1 TMEM97 SLC28A1 JMJD4 FAM182B CDC14A APOL5 CFAP74 DRC8 HIF3A RPL9 SENP6 GRIP2 QTGAL PMFBP1 VOPP1 SPTB
RECQL5 MEOX2 SYN3 LSM6 SIN3B KIF17 OR7C1 MTNR1A UBOX5 ARNT DLGAP2 SIX5 IFNA21 BBOX1 LMF2 SLC7A4 CRHR2 FSTL4 TRHR CNOT4 ADAM5 TRAPPC6A PLEKHG3 ABCC6 NXF2
ZNF440 TPSD1 CAMK1G TSNAXIP1 SARS2 POU2F2 UBE2O SPTBN5 MTCL2 KLHL35 VSX1 LTB4R2 CHAT C2CD2L SLC13A4 RPS24 MIER2 LOC729164 MAST1 THRA BPY2 MASP1 SUPT7L MAPK8IP1 PCDHGC3
GPR12 OR10J1 SHISAL1 ZNF696 SIRT3 PSKH1 ERN1 ZCWPW1 POLDIP3 FRMD8 GAS8-AS1 KRT32 ARHGAP25 TRPC7 NOS1 PGLYRP4 HGH1 PVT1 VPS50 ALX3 ZNF155 CACTIN TAAR5 MAP3K11 CIITA

Down-regulated or lower (300):
IGLL3P ASB1 FAM86C1P CLCC1 LOC1720 CREBZF CNOT9 CNIH1 SEL1L PPP2R3C RPAIN ZNF510 PSEN2 TNFAIP3 TXNRD1 CEP170 KAT8 ABCA12 PIN1P1 CLSTN1 PPY2P TADA3 PRMT8 DLGAP1 CSNK1A1
KCNC2 SPG21 ZNF79 PEX10 TSR3 RAB4A GUSBP11 OSGIN2 OBP2A TMED9 CCDC28B ITK LLPH FOSL1 ZCCHC14 TARDBP SOX14 GTSE1 ITGB1 CUL5 SORBS1 MERTK VPS4A PPP1R7 CIZ1
KCNAB1 BLK FXYD5 ATMIN GPR107 SBSPON PHLDA2 ZNF45 ATF7IP PLOD3 ATG4B DUSP26 GIPR TPSG1 FBXO41 STAT3 SLC18A3 JPH2 TNKS ASXL1 GPSM3 PNN AURKA EFNA2 MRPL41
PDCL NIN CHRNB1 TICAM1 METTL9 GNAO1 THOC5 H4C13 TRMO POLR1F TMED3 MS4A5 MYO7B SLC35F2 HSP90B1 S100A4 OXA1L CTNNA3 ELOVL1 FABP2 ZNF274 CDK13 MNMIP1 BPNT2 MAGEC2
ZNF174 PDIA4 PCYT1B MPL NPEPL1 S100A13 MC1R GRAP H2BC3 RCAN3 RFPL1 RAB22A VPS28 TLL2 NUDT13 UBE2I ADGRE5 KCNH2 GREB1L UBE3C GUK1 ADAM19 TUBB6 FAT1 DNAJB5
SOX4 GJB3 H2AC18 TEP1 MAPKAP1 FOXD3 NAGLU H2BC15 MLL4 TOR1A ME3 YARS1 RORB POGLUT1 PDE3B CIDEC MPP1 NOP14-AS1 FAM110D POP1 PCBD1 KRT8 CSF2 HEG1 DCTN2
ARHGEF2 DKK2 VPS33B ANP32B PSME2 C13ORF41 SMARCC1 STK25 ST8SIA2 TPD52L2 RAI1 UCHL1 FOXC2 DAP3 SNX6 ANXA7 NRDE2 RBM28 TMEM134 CYB5B MUC3A FN1 PIGC UNC119B MLYCD
GUCA1B PCMT1 CENPN SERGEF CTDSPL DNAJC3 RIPOR1 CPLX2 VWA8 BIN3-IT1 YBX3 SEC13 NENF HGC6.3 GPR25 SPSB1 SLC38A1 GRB10 CBR3 JPT2 TUBA1A GJA9 TYRO3 SLC2A4 ARID3A
LOC100130354 COA1 ELK3 ATXN7L1 PKD2L2 SVIL BCAT1 NBN CRYBA1 BORCS8 WWP2 GP6 DKKL1 CALU DTYMK PIWIL1 MTSS2 SEC23A SLC11A2 ZPR1P1 CDH20 TLCD3A SUPT20H SAA3P ITGB5
PAK2 ANTXR1 B3GNT3 TPO SCMH1 PSMB5 EBNA1BP2 DNAJC22 TLE6 DICER1 UPK1A DMTN PRKAA2 SMAD9 PPIB NIPSNAP1 OR12D2 CHMP4A CCND1 LOC100129361 NAA35 EML1 GSTT2 LEF1 PRKRIP1
GDF15 TBL3 SLC6A20 ASMT STX4 ENTPD2 FOXL1 SH3PXD2A ADCY3 SNX11 FKBP5 AEN MAPK13 RFXAP ING2 CCDC144A ANKHD1 PLPPR2 MAP1LC3B CYP24A1 HDLBP HIPK3 NAV3 LUC7L B4GALT1
PPP1CA MARK3 HNRNPDL TMEM39B CEBPB WSB2 MRPL52 NDUFAF5 GCNT2 TMEM40 TNFRSF8 PCBP3 VAPB GFPT1 IGF2R CTNNA1 NLE1 TONSL AREG OTOR DPYSL2 ECE2 PTBP1 SF3B3 POLA2
